# Mouse hippocampus 4 months vs 12 months GSE49699 aging:233

Organism: Mus musculus
Source: Enrichr library Aging Perturbations from GEO
Set type: genes differentially expressed between older and younger samples
Resource: http://www.ncbi.nlm.nih.gov/geo/

Up-regulated or higher (347):
130004C03, 2610319H10Rik, 2900011L18Rik, 2900017F05Rik, 2900057C01Rik, 2900064B18Rik, 3110035C09Rik, 3110045A19Rik, 3222401L13Rik, 4633401B06Rik, 4930406D14Rik, 4930481B07Rik, 4932439E07Rik, 5330406M23Rik, 5330409N07Rik, 5330431K02Rik, 5730409N24Rik, 5830469G19Rik, 6430411K18Rik, 9030425P06Rik, 9130004J05Rik, 9130009M17Rik, 9130221J17Rik, 9230108I15Rik, 9330179D12Rik,
9430029E18Rik, 9530029O12Rik, 9530056K15Rik, 9530057J20Rik, 9930031P18Rik, A130001G05Rik, A130078K24Rik, A230061C15Rik, A430061O12Rik, A430102J17Rik, A930013F10Rik, AA407107, AA409587, AA415038, Abca8a, Abcd1, Abhd11os, Acaa2, Actn2, Acy1, Adora2a, Agpat1, Agt, Ahsa1, AI314760,
AI451458, Ak7, Alas2, Amotl2, Amy1, Ankrd37, Anxa3, Apol11b, Arhgdib, Arrdc2, Arsg, Aspa, AW112010, B230214N19Rik, B230214O09Rik, B930012P20Rik, B930025B16Rik, BB070754, BB163080, BB166591, BC022960, BC061194, Bckdha, Btg2, C130057M05Rik,
C130098B18Rik, C1qb, C1qc, C1ql1, C3, C4b, C630016I17Rik, C76555, C77097, C77648, C78760, C79242, C80258, Calml4, Cartpt, Cav1, Ccl21a, Ccn1, Cd14, Cd52, Cd83, Cep250, Cerox1, Cfap126, Cfap161,
Chek2, Cldn22, Clec7a, Clic6, Clk1, Clk4, Clp1, Cltrn, Cox8b, Ctsk, Ctss, Ctsz, Cxcl13, Cyp4f16, D10Ertd709e, D130084N16Rik, D13Ertd666e, D14Ertd725e, D230019N24Rik, D230040J21Rik, D3Ertd34e, D4Ertd298e, D4Ertd617e, D5Ertd683e, D930017J03Rik,
Ddc, Ddit4, Dedd2, Dhx34, Dmp1, Dmrtb1, Dnajb1, Drc12, Drd1, Drd2, Dusp1, Dynlrb2, Ecrg4, Elovl7, Enpp2, Ermn, Evpl, F5, Fcer1g, Fkbp4, Folr1, Fos, Ftl2-ps, Fxyd1, Gadd45g,
Gbp10, Gbp2, Gbx2, Gdpd3, Gfap, Ggh, Gjb1, GM19729, GM19773, Gm19816, GM20021, Gm20274, GM3626, Gmip, Gng11, Gpatch11, Gpr6, Gsta1, Gstm2, Gstm4, Gstt3, H2-T11-ps, H2bc18, Hba-a1, Hbb-b1,
Hbb-b2, Hexim2, Hsd17b8, Hspa1a, Hspa1b, Hspa8, Ido1, Ier2, Ifi27, Ifit1, Ifit3, Igtp, Il33, Inmt, Irf9, Isg20, Isoc2b, Itih3, Junb, Kcne2, Kcnj13, Kcnq4, Klc3, Klf2, Klhl13,
Krt18, Krt2, Kyat3, Lbhd2, Lcn2, Lgals1, Lgals4, Lhfpl5, LOC100039111, LOC100503146, LOC100503214, LOC100503244, LOC100504612, LOC100505067, LOC101056236, Lpar1, Lpxn, Lrg1, Ly86, Lyz1, Lyz2, Macrod1, Maob, Marf1, Mboat4,
Mela, Mmp11, Mns1, Mob3a, Mpeg1, Mr1, Mrap2, Msn, Mylip, Naga, Nek3, Nexn, Nkx6-2, Nme6, Arc, Npas4, Nr4a1, Olfml1, Otx2, Padi2, Pcdhb8, Pcolce2, Pcp4l1, Pecam1, Penk,
Pgm5, Phxr1, Pierce1, Pir, Pisd, Pisd-ps1, Pisd-ps3, Pld4, Plekhb1, Plppr3, Postn, Ppfibp2, Ppp1r1b, Prlr, Prox1os, Prr32, Cap1, Rarb, Rbm3, Ret, Rgl3, Rhoj, Rnase4, Rpap1, Rpp25l,
Rsph1, Rsrp1, Rxfp1, Rxrg, S100a1, S1pr5, Sbsn, Scarna13, Scd1, Sec14l5, Sema4c, Serpinb9, Serping1, Sh3rf2, Shox2, Shpk, Skap2, Slc10a4-ps, Slc18a2, Slc22a29, Slc29a4, Slc35d3, Slc35f1, Slc4a1, Slc6a3,
Slc6a4, Slco1a4, Snord89, Sostdc1, Spmip6, Stamos, Stbd1, Steap1, Stk26, Stra6, Taf5, Tamm41, Tax1bp3, Tcra, Tent5a, Tent5c, Tgtp1, Thap3, Tiparp, Tlr2, Tmem181a, Tmem212, Tmem98, Tnfaip6, Tnfrsf25,
Tph2, Tppp3, Trf, Trim30a, Trim59, Ttr, Tyrobp, Upp1, Usf1, Vangl1, Vit, Vwf, Wfdc18, Ybx1, Zfp146, Zfp354a, Zfp354b, Zfp472, Zfp503, Zfp658, Zfp811, Zfp954

Down-regulated or lower (253):
Trpc5, Cckbr, Foxa1, St6gal2, Kcnv1, AY512938, 9130024F11Rik, GM19913, Sipa1l1, Gatd1, Inka2, Hypk, Slc16a7, LOC100503611, Sorcs3, Syne1, Cntn3, Dop1a, Zbtb3, Ankrd50, Galnt9, 9030612E09Rik, Plpp7, 4930578G10Rik, Ddhd2,
D19Ertd409e, 6330418B08Rik, Nrg3, Gpr17, Kcnf1, Epop, Sipa1l2, Arhgap33, Stx1a, Bfsp2, Tnnc1, Lingo3, Fam43a, Gm8273, Pmepa1, Slc36a1, Nrn1, Dusp14, Jph1, Klf10, Tbr1, B230208B08Rik, 6330417A16Rik, Usp28, Nup98,
Frmd6, Tjap1, 6720407P12Rik, Rnu7, Cabp1, D030002E05Rik, GM10114, Zbtb16, Olfml2b, 9630002A11Rik, Nktr, Met, Sema5b, Bdnf, Fabp7, Gask1b, Lcmt2, Lrfn2, Erbb4, Gpr3, Gm13889, Etv5, BC030499, Bmp2, Fezf2,
Trim11, 2900092N22Rik, Rfc5, Plekho2, Erich6, Xlr3b, AU015603, 4732423E21Rik, Camkk2, Rph3a, Plxna2, C230037E05RIK, Lingo1, Erc2, Mamld1, Mad2l2, Oaf, D9Ertd292e, Adrb1, AW492981, AI480624, Zbtb40, Garnl3, Gm14290, Rgma,
Asap1, Tgfb1i1, Mef2c, Vgf, Tmem121b, Mpp4, Qtman, Ago2, 1110046J04Rik, Kmt5c, Sowahb, Hunk, 4931414P19Rik, Marchf11, Bltp2, Ccsap, Trim9, Nptx2, LOC100504898, 2900005I04Rik, Rtn4rl2, B830012L14Rik, Ubiad1, 5031426D15Rik, 2610316D01Rik,
9430011C21Rik, Ppil6, A630072M18Rik, Rspo1, Pglyrp1, Stard8, Homer1, Jdp2, Fam131a, B930093H17Rik, Bbs12, Zfp341, Zfp94, Sinhcaf, 9330118A15Rik, Zfp324, Pamr1, Fst, D430020J02Rik, Zbtb12, Hs3st2, D830016K09Rik, Kcns2, Dkkl1, Mctp2,
Crh, Vip, Nell2, Hs6st1, Epha4, Prr16, Snhg11, Atf7ip, Sp2, Lppos, Dio2, Runx2, AI414108, 4432414F05Rik, Syt12, 1700056N10Rik, Speer8-ps1, Phldb2, Trim67, Ripply2, B230117O15Rik, Galnt18, Zfp945, Mkx, Pdcd5-ps,
Dgkk, Ubtd2, Susd6, Gm10010, Exph5, Tph1, Nlk, 3110027N22Rik, R3hdm1, Sema3a, Emb, Kcnh1, Gpr25, 5330430B06Rik, Rab13, Qrfpr, Gadd45a, Xlr4b, Gm10336, E330018D03RIK, Rims1, Abi3bp, A930035D04Rik, F13a1, 5330428N10Rik,
A930025H08Rik, Slc16a2, Alg13, Mapk4, Irf2, Dlk2, Dok5, Dennd2a, Gm38457, D330040H18Rik, Mn1, LOC75771, Krt77, Brinp1, B130021B11Rik, Chlsn, Higd1b, Ptgs2, 9330199C07Rik, Ccn4, 4832441B07Rik, Trh, Sox17, Zfp653, Tafa4,
Cbln4, Tek, Elfn1, Pdgfb, Gpr75, Map10, Rps4l, 6330415B21Rik, Catsperz, Luzp1, Fmnl1, Gpm6b, C130051F05Rik, Cacng3, AI605517, Kcnj11, Dab2ip, 9330121K16Rik, D430013B06RIK, Dlgap2, Olfm2, Zfhx2, Zfp784, Ppm1h, 9530086O07Rik,
Hspb3, Dusp4, 4930429B21Rik

Study: GSE49699
